# TBK1 knockdown 96h A549

Organism: Homo sapiens
Source: Enrichr library L1000 Kinase and GPCR Perturbations
Set type: genes differentially expressed after knockdown, knockout, mutation or overexpression of the named gene
Resource: https://clue.io/

Up-regulated or higher (300):
AAK1, AARS1, ABCF2, ABL2, ACHE, ACIN1, ADAM23, ADCK2, ADGRB1, ARHGEF1, ART4, ASIC2, ATAD3A, ATXN7L1, AVPR1B, BAIAP2, BMP3, BOP1, BRD4, BRD7P3, CABP5, CACNA1F, CADPS, CAPN11, CAPZA1,
CBARP, CCDC33, CCL25, CDS1, CDYL, CFAP298, CHIA, CHTOP, CIITA, CLCN6, CLK3, CLN8, CLOCK, CNOT4, COL11A2, COX10, CPA4, CRCP, CRY2, CRYBG2, CSF2, CSNK1G1, CTNS, CYP7B1, DCHS2,
DDX23, DDX28, DDX51, DENND4B, DHX30, DNAH9, DNAJC2, DTNA, DTNB, DTX2, E2F2, EFL1, EFR3B, ELAC2, ELOA, ERC1, ERC2-IT1, ESF1, ESRRA, EVI5, EXTL1, F2RL3, FAM3A, FASTKD4, FKBP15,
FLRT1, FNDC8, FRMD4A, GART, GBX1, GIGYF2, GMEB1, GOSR2, GPR12, GPR157, GPR31, GPR37L1, GPR6, GPR75, GRIA1, GRIA4, GRM1, GTF3C5, GUCA1B, GUCY1A2, HAND2, HAPLN2, HCN2, HEMK1, HIF3A,
HLA-DOA, HPS6, HRH3, HTR1D, HTR1E, IP6K1, IP6K2, ITPKC, JAK3, KCNC4, KDM4A, KIDINS220, KIF13A, KLHL12, KRT38, KSR1, LINC00597, LINC01565, LINC01963, LMX1B, LOC730227, LRRN2, LSM12, LUZP1, LUZP4,
LYZL6, LZTS1, MADCAM1, MADD, MAFK, MATN1, MCC, MED8, METTL13, MGAT3, MICALL1, MIEF1, MIER2, MOCS3, MOGAT2, MPL, MRM1, MRTFA, MTF1, MTM1, MTNR1B, MTSS1, MUC8, MUTYH, MVB12B,
MYH15, MYO19, N4BP2L1, N4BP2L2-IT2, NECTIN1, NF2, NLE1, NME6, NOL12, NOP16, NOS2, NRL, NRP2, NRXN3, NTRK3, NUCLEOLIN, NUFIP1, NUP62, OPRM1, OR52A1, OR7C2, OSBP2, OTOF, PAPPA2, PARP1,
PCBP2, PCDHGA11, PDE1C, PDX1, PHC3, PHF20L1, PHLDA3, PHLDB1, PI15, PIWIL2, PLAG1, PLCE1, PLEKHG6, POLDIP3, POM121L2, POPDC2, POU3F4, PPM1G, PPP1R10, PPP4R3A, PPRC1, PRDM16, PRKN, PRMT8, PRSS12,
PSMD4, PSMD5, PTCD1, PTK2, RAC2, RAPGEF3, RBBP6, RBM10, RBM19, RELA, REXO4, RNF8, RPA2, RPL10, RPL22, RPL34, RPS15, RPS2, RPS20, RPS24, RPS28, RPUSD2, RRN3P1, RRP1B, SAFB,
SDHB, SEC14L3, SEMA6D, SFSWAP, SH3GL3, SLC13A2, SLC4A1AP, SLC6A2, SLITRK3, SMARCAL1, SMG7, SMURF1, SND1-IT1, SNRNP200, SNX29, SOCS1, SOX5, SRSF4, STAB2, SUPT7L, SYN3, SYNJ2, SZT2, TAAR3P, TAAR5,
TAF1C, TAL1, TBC1D2B, TBX19, TCOF1, TEX41, THRAP3, THTPA, TIAL1, TMC7, TMEM238L, TMPRSS11E, TNR, TRAF2, TRIM14, TRIM17, TRPM8, TSPY1, TSSC4, TTC22, TUBGCP4, UBAP2L, UBC, URB1, URGCP,
USP24, USP34, WDR77, WNT2B, WNT7A, WRNIP1, WSCD2, WT1-AS, XYLB, ZBTB48, ZBTB7A, ZC3H4, ZIC4, ZNF143, ZNF282, ZNF3, ZNF337, ZNF343, ZNF576, ZNF609, ZNF629, ZNF672, ZNF768, ZNF778, ZNF79

Down-regulated or lower (300):
CEP135, HAB1, MSN, NBR2, S1PR2, FBXO24, STEAP4, ADRB1, AGA, HOXD9, GIPR, EEF1AKMT2, IGH, SPC25, MANEA, CCDC198, HS2ST1, CEACAM3, KCNJ5, MAP7D3, KRT3, PPP1R2C, ARSD, MSI1, ALDOAP2,
CEP131, GOLT1B, GCM1, SYN2, HUS1, IL12RB1, ZNF606, RSL24D1, BFSP2, RCE1, LILRA2, CD28, TNFRSF21, DLEU2, CACNG3, GALR2, COQ7, ZNF614, NEIL3, KCNA3, BTN3A1, YWHAE, SHH, H2AC15, WNT8B,
H2AC17, ZNF140, RPL24, FER1L4, PARPBP, MYO5A, CUL4B, TCP10L3, FLT4, RAB28, ZNF177, RARA, PDE10A, CNOT8, PCNA, LOC400084, GLRA2, HYAL4, PGAP2, TBC1D9B, MZF1, BTBD7, PPP2R5A, PCDHGA9, QSER1,
CACNA1I, LARP7, HSD17B11, ALOX12B, PRAMEF12, RPL13, GPX4, DLGAP1, ATP11A, PCDHGA8, PLP2, NELFE, RPAIN, PROC, CAMKK2, DBP, MRPS18C, RIDA, DGKE, DNAJC3, PCMTD2, FAM174B, HLA-DRB6, SCN5A, CACNG5,
POU3F1, SAA3P, HNF4A, PCDHGA3, VASH2, ETV2, HFE, DSN1, TP53AIP1, GTF2A1, VPS26A, DPY19L1P1, H2AC18, EIF5A2, H1-3, LRRC40, QTGAL, NGB, ANKRD46, CTSD, TBL1Y, ZNF639, IL3, HCG26, H3C3,
ETAA1, CENPO, C13ORF41, RRAGA, DHRS7, ZCCHC14, QTMAN, DCAKD, TIA1, CREBZF, LOC100506162, ZNRF4, HOXA4, NCAPG, AKR7A2, KRT8, ITFG1, CDC25C, GABARAP, DIAPH2, IGHA1, HAUS5, BCAP29, BICDL1, RPS3A,
GABARAPL3, SEMA6B, RBM12B, DNAJC4, GPR45, TNP1, IKZF2, SPAG11B, SLC7A2, FGF8, BNIP3L, PCDHB12, P2RX3, LOC100130331, LILRA4, MRPL20, RIMS2, GGTLC2, SMPDL3A, BUB1, CEMP1, AMELY, IZUMO4, FSCN2, NENF,
PCDHGA1, RIF1, LOC100287483, MINK1, KLHL29, INPP5K, PDS5A, CCHCR1, GNPDA1, USP22, MORC2, GAS2L1, PDE3A, ST20, EPOR, MBOAT7, PGK2, ADAMTSL2, INSL6, ZNF613, ADAM22, TKFC, SAXO6, KPTN, TXNDC15,
TOM1, HNF1A, SPATA31C2, NUP160, DBR1, NPHP4, CSN1S1, NPFFR1, SEC14L4, ERO1B, PRPS1L1, FGF22, SLC19A4P, ID2B, CHRNE, H4C1, PRCP, KRT37, BCKDHB, STK3, SNX15, PCDHA5, GLP1R, NOL10, CCNJL,
HOXA7, RAD51, FGF12, THOC5, KRT33A, NDUFA2, KCNA4, ECH1, SCCPDH, CEP72, CEP152, POT1, PLCH2, TRADD, APOOL, NUMB, MED7, COPS2, KALRN, SNCG, VWA7, OCLM, UBE2B, TRAV8-3, AKAP4,
KRTAP5-9, POU3F3, ACSM1, FSTL4, VIM, OPRL1, PSPN, APBB3, ELK4, GPR50, ZNF184, CRYZ, DOC2A, HIF1A, YIPF4, ETV7, PCGF1, TTLL1, NDUFAF5, RAB40A, LILRA3, OGFOD3, OR2B6, NPEPL1, RAB7A,
MORF4L1, LIPA, MAP1LC3B, KIAA0087, MIS18BP1, BCL2, NACA2, LIME1, ABCB8, STXBP5L, ATAD5, RPS6, MGAT5, ZFP2, KLHDC2, TBXA2R, PRRG3, TULP2, LAMA4, RGSL1, S100A13, RECK, TOR1B, GABRR1, BCKDHA
